tretinoin homo sapiens gpl6244 gds4180 chdir (part 2 of 3)
Homo sapiens, Enrichr library Drug Perturbations from GEO 2014

Study: GDS4180
Set type: genes differentially expressed after treatment with a drug or compound
Resource: http://www.ncbi.nlm.nih.gov/geo/

Up-regulated or higher, continued:
CHR1-22337439, DIAPH1, IGF2BP3, GFER, NACC2, PPP1R2P1, ZNF627, AP4E1, TMEM182, CHR22-43158965, CBLN3, INTS6L, DCAF17, PRPF8, CHR6-12407013, SCLT1, ACTR8, KIAA2013, THAP2, RAD17, MRAP, TRIAP1, DNAJC27, CHRX-15734469, PDPK1,
CHR1-55950645, BC068609, AP2M1, CHR3-156871428, ATP1B3, ASF1B, MMAB, GK3, ACD, MARCHF6, ZCRB1, TMEM154, ARRB1, ZNF271P, NFIC, MED4, PUDP, NT5DC2, LOC100131860, KCNQ5, ZNF774, MAB21L2, NDUFC2, NXT1, EXOC2,
TPGS2, ABTB3, IRS1, CHR7-71150732, MTMR9, EXO5, CHR14-92732151, MRPS24, LOC642947, EPS8, CHRX-147546804, CHR11-85805335, SERPINE2, CLASP2, ATP5MC2, GGT2P, CHR3-4920386, ZDHHC9, PPP6C, PDE4D, CHRX-101170668, INTS7, CHR3-41940745, DISP3, NT5C3A,
UBAP2L, LCN8, SERINC3, DBNDD1, CHR4-38269042, ARK2N, CHR10-70221282, VKORC1, RNASEH1, RNU5E-1, CDCA2, GPC4, ZNF616, CHR2-56462465, LUZP2, EIF2AK1, CGRRF1, PRXL2C, VCF1, COX6A1, OR10D1P, CHR6-99623357, DIPK1B, RHBDD1, TVP23A,
APC, IL3RA, PSIP1, CHR7-104536858, BBS10, RBM4B, TIMM8B, CHR12-51550760, PTMS, IFI27L2, CEP95, SNX2, UTP18, LY86-AS1, PARK7, CHR12-94402823, EEF1E1, CHR7-37209383, MRPS15, TUBA1C, SNORD13, HAT1, ALDH1B1, CNST, CLUHP3,
CHR1-224363657, LAMP1, LINC00315, CHRX-74268748, PLAUR, MYO1B, SPATA33, DDX6, FERRY3, ATXN7L3, SPRING1, CHR9-117377848, CHR2-219365760, DDN, IFNB1, TBL1Y, EEF1AKMT3, LCE2C, RNF7, CHR5-99384560, PHACTR2, DHRS7B, RPL36, CCNQ, MGA,
CHR9-46577849, TDRD3, PDE6D, SLC9B2, HS6ST1, CEP83, CHR11-121875156, CHAF1B, PI4K2A, MYO9A, GPR176, WDCP, SPMIP4, ATP6V1C2, PRRC1, CHR11-2343057, KRT34, CHR17-7440513, CHRX-149284757, NFU1, MCU, KIF13A, COX4I1, MDM2, CHR8-64018724,
GNL2, GSPT1, RPP14, ZNF391, MAPK1IP1L, ADH7, NDC80, NEURL3, ASPH, MPZL1, MMD, PITX1, NIPA1, XCR1, GADL1, BCORL1, PSPC1, CHR2-232121182, RHOC, CHPT1, PTCD1, SPNS3, MLST8, ZNF419, RN7SK,
FGL1, CAMK1D, NME2, NSUN6, CHRX-18414215, SH3GLB1, MBNL3, ZFHX2, ZNF260, STAMBPL1, NDFIP2, CHR15-45219901, CHR15-91520535, NOS2, LAPTM4B, CHR1-64494672, HACD3, MYH6, MIPOL1, METTL14, DDIAS, CHR16-73143461, DRG1, ZDHHC21, CYGB,
HERC5, DNASE2, TMED7-TICAM2, DYNC2LI1, CCDC34, CHR7-6694242, TRPC1, POLE2, CHR13-73455352, ZNF648, RAD54L2, ZNF318, LOC646938, NPIPB11, CHR4-140021812, CHR9-37322366, TPTE2P6, BAG2, ZFAND2A, VPS13B, CHR17-42442579, SVIP, TMEM50B, DNAJC12, WASHC5,
MBP, TRMT112, CCDC171, KPTN, CHR10-51383724, YAE1, GTF2A1, DEFB105B, TFG, CHR18-14244774, CHR3-110445966, WDR45B, CERS6, TSEN2, SATB2, EBAG9, TNF, ZNF14, PDS5B, THYN1, CHR12-120720519, OR56A4, TOP1, NCR2, NCR3LG1,
NKTR, CHR5-124686824, ALS2, PLXNB2, CHRX-34166356, RAP1GAP2, KANSL1L, ARL6IP4, YAP1, IRX3, SERHL2, ZNF236, ASB18, QSER1, HYLS1, KANK1, LOC400464, HPDL, GTSF1, SMAP2, GTF3C1, JMJD8, MT2A, CHRX-102064116, ZBTB40,
SLC35B3, YWHAQP8, RAB33B, N4BP2, SNORA71D, ZNF137P, FADS6, CHR1-28844086, CLTRN, CHR13-99843239, AK094604, CHR4-71568840, OSGIN2, CHR10-51262692, MTSS1, OR10J3, GUCA1C, CCDC62, ASCC3, CHR7-6076011, ATP7A, NUFIP1, CHR21-42911253, KHK, GCSAML,
DUSP1, IPO4, CHR10-88810077, CHR9-86211499, NAT1, SLC1A4, TYR, THBS1, PRDM8, INSR, LOC100291105, U2AF1, FLJ45139, CNTNAP3B, SPICE1, CCDC112, TRUB1, CHR5-71610510, SSPOP, FUNDC2, PROX2, TMUB1, CHR18-20604664, ABCC2, MSRA,
PNPO, STK3, CHR10-15041953, LTA4H, CHR10-37424271, SENP6, ASB12, CHR4-165708544, RCOR1, AK124536, SLC4A1AP, ZFP36L2, DHX33, H2AX, MED28, VGLL4, ABHD17A, LINC02897, PSMG3, TAS2R20, ELP1, SCARNA9L, KDELR2, HSF2, C2orf78,
CHR1-89570450, CHR5-111055758, EIF2AK4, ARSG, CHRAC1, IQCC, ARHGAP44, SLC25A36, CHR12-55587983, TBP, AMER3, ZFP91-CNTF, PRPF18, NEK1, MANEA, LMBRD2, NCK2, TUSC2, TMEM147, PHOSPHO2, DNTTIP2, PPFIA1, UBR1, TIMM22, MIR600HG,
ERVFRD-1, CHR15-41849876, XRCC4, RNF126, CHR11-56294996, SYNJ2, EIF4EBP1, NUP54, CAND2, OSTC, FOXD3, LRPAP1, M69012, NUP88, DR1, CHR10-46359077, GBGT1, CHR3-171527714, PDRG1, MCTS1, LOC646471, CHR7-78659656, PPP2R5D, RBM25, PEX12,
CHR6-158658949, SEC23B, CRYBG3, CHR6-126196534, PDGFRL, DENND5A, SLC10A5, PRR7, CHR5-154084925, MMUT, LOC284757, FEM1B, TIMM50, GCLC, VCPIP1, MIR431, FCGR1CP, KCTD14, DPY19L1, EPCAM, PPP1R2, CHR6-34789317, DNAJC24, E2F6, CHR7-94463898,
SRPRA, CD58, CHR15-52199502, PIGU, CHR15-56566834, ZNF26, SLC10A7, EML4, DESI1, CHR12-8568236, FFAR4, ETAA1, LIPT1, SENP2, FADS1, TMEM259, STYX, NCAM1, CHR14-55752276, SCARNA1, CHR6-17619865, DDX10, CHR5-17240824, KRT40, ZNF555,
ANKRD20A11P, DAPL1, WDFY3, ZNF680, CHR17-37638842, PGRMC1, DSTYK, ST20, FBXO38, ZNF35, AK131480, TMEM81, ZNF79, POLDIP2, TOE1, BOD1L1, LINC00314, AK001108, WDR19, EED, MIMS1, ARHGAP31, SUMO1, LCOR, GSTM2,
CHR4-15095718, U2AF2, HEPACAM2, MGST3, EEF2K, MIR155, PRPH, PGBD4, NLRP11, FAM30A, HACD2, ZNF624, HACL1, USP6NL, ZNF280B, PRRC2B, CBFA2T3, PHACTR3, EDEM3, MDC1, MACIR, MIR181B2, PANX3, FANCE, ING5,
RFC2, CCDC69, CHR2-178003531, MPRIP, PTCHD1, CHR19-56248892, CCDC43, CHR11-33218188, WAC, FAM217B, HOXC5, CHR8-68497831, MIR21, MEX3C, CHR9-5109362, CHR9-33868665, POLH, CD9, PBDC1, AHI1, SNORD75, CHR4-155711636, GABARAP, BAGE3, SPDL1,
EXO1, KIAA1143, NTN3, CNOT11, ZFYVE16, PKNOX2, SDHC, SRPRB, AHCYL2, SNORA24, SMARCAL1, GUSBP1, SNRPD1, WDR89, FGD1, NPL, CHR6-50825400, CLIC5, FAM185A, CXCL8, CDKL5, LINC00200, EMP3, AFDN, AMFR,
IL23R, CHR1-26573329, CHR2-197551054, CHR2-134988855, ZYG11B, BLMH, NFKBIA, CHR6-76302831, CHR2-204229201, NKRF, ZNF252P, GABPB1, HSP90AA2P, SPAG9, SMARCD1, CHR2-115695395, KLF6, MED17, ASPHD1, AIDA, CHR4_GL000193_RANDOM-175353, SH2B3, SPTBN2, CHR9-98175799, PIP5K1B,
CHR6-36461751, PCLAF, CHR1-46824591, NDUFAF5, HDDC2, SOD2, SIRAL1, CHR9-34282701, DYNC1H1, ASNS, PEX26, CHR8-71693243, CIDECP1, CHR1-75188216, HDDC3, CLUH, TBXA2R, AK125816, UCK2, SINHCAF, HAND2-AS1, PSMG2, ANXA2P2, C6orf120, KMT2A,
WDR43, MCMBP, ZNF876P, SNORA80E, LIG4, KRTAP8-1, CMSS1, AFG1L, NOSTRIN, CFAP70, SLC25A51, CHR8-96611447, ATXN2, CHR1-185227147, WDR20, NKAIN3, B4GALT3, MUC20, ZNF721, CHR2-201944667, IPO11, CHR16-3246225, TMEM254, TYW1B, HEBP2,
PRKCA, INO80, CHR12-80272202, CISD1, NFIL3, LRRC70, SARS2, TASOR2, SNTB2, GPD1L, BCL2, SYT7, RBM4, AF242527, TOMM5, ANKAR, FYRD1, ZBTB44, GCGR, BRD7, CHR6-76575052, G3BP1, CDK10, SETBP1, BCS1L,
MKI67, OR7E37P, MIR32, IGDCC4, KXD1, NOTCH2NLA, MAGEA11, MICAL2, IFT46, TUBB7P, ZNF844, FLJ42022, TADA2B, MOK, NFX1, TMEM237, REV3L, COPS7B, RIMOC1, CHR4-25625097, ADGRG7, MANSC1, RP9, AKT1, MVB12B,
CHR7-150444813, KDM8, NSA2, PALB2, CHR18-28962391, FRS2, ZCCHC7, KPNA1, PPP1R8, THNSL2, SNRNP48, IFRD1, SCAF8, SNORA31, KTN1-AS1, SLC2A1, SCFD2, USP41P, ADRM1, TBC1D22B, GPR107, PTTG1IP, ATF7IP, ZNF2, ST7L,
CHR12-94915468, CHR3-86411549, CHR12-123252745, EBI3, F2RL2, FKBP7, ADSL, ULK4, RBP7, TMEM174, CHR12-46268113, CHR6-90188152, LINC02901, SSNA1, AK057820, MCAM, C12orf43, RFK, INTS4, VPS26C, CHR10-38746776, C18orf54, MRPL45, PIP5K1A, ATG13,
KCTD9, SNORD4B, AFF3, RASGEF1B, CHAMP1, H3C7, TBL3, PCBP3, LOC100288814, LOC149373, MFAP4, PRKY, JMY, CHRY-9930602, IQCN, MRI1, UBP1, CCL11, CHR14-51710942, MED12, MINAR1, TMEM161B, CHEK2, FRG2C, EID3,
LOC100133746, CDK4, STAU1, CATSPERE, CCDC92, PATL1, MYO3B, APLF, LINC00671, LARGE1, IP6K1, CHR22-43188174, NPLOC4, MRPL15, TRIM31, CAMSAP1, LNX2, SELENOO, C9ORF38, CHR6-160141572, DEDD, CHR8-66505053, OCLM, ADAMTS15, IDS,
ADAM19, COX5A, MRM2, PACC1, SNAI1, MT4, DENND11, INTS12, TOM1, MAP3K14-AS1, KIF5A, NKIRAS1, UGGT2, TPK1, RPL18A, SLC38A11, NELFE, GOSR2, LMTK2, DPYSL2, ANKRD18DP, DRAM2, CCL1, ORMDL2, ABCA2,
NPRL2, TIPIN, RBM43, ZNF207, CHR1-16874232, SPIN1, TCTN1, CHR14-102825239, SNORD116-15, ANAPC5, ZDHHC17, KMT5A, RBFOX2, CHR20-5273593, PPP2R2A, NR2F2, CSTF2, EPX, URI1, CHN1, HK2, MIR153-1, UFSP2, PFDN1, ATP6V0E1,
SSX3, ATOSA, GYS2, CHR5-41964071, CDH5, EXOC6B, MEAF6, CHR1-249206994, FLVCR2, PTPRCAP, HDC, CRKL, CHR2-95567411, ORAI1, CTNS, ZNF654, ANGEL2, SENP3, SS18L1, CWC15, ACOT9, KNSTRN, CHR8-32870002, STPG1, PDK1,
LOC100131506, RAB5IF, FKTN, NCDN, LINC02870, HGSNAT, GOLGA1, RHOA, ZNF69, HAPLN4, CHR4-164854316, ZNF543, SCCPDH, POM121L10P, CHR5-74075238, CHR13-32994646, CHR7-110749413, AY358103, PPHLN1, INPP4A, PAN3, CCDC167, CST7, SESN1, MAP4,
VPS35, ARHGAP18, NABP1, CHR11-27543272, TMED4, CDK17, CHR8-49826759, ANKRD49, CENPA, RAB1C, VMA12, MALSU1, SNORD103B, CHR19-23329358, ARB2BP, CHR12-2891537, VEPH1, SAP30, CHR1-246352420, CHR4-91291511, CNIH4, WBP11, RCN2, CHR1-231806498, KIF1B,
DEPDC5, CREB1, CHR3-185160105, C5orf22, CHR11-122320041, OR2L2, TDP1, AK055262, N4BP2L2, MMP2, ZKSCAN8, CHR19-41568349, CHR17-44292537, CHR16-90211103, MIR9-2HG, CHR7-45829287, CHR1-228788307, CHRNB2, GPR155, SPHAR, LCE3A, LOC100133920, SEMA4A, PCNP, AK123300,
SSU72, ZNF442, COG3, DDX23, CA8, FAM27E5, CHR1-181392114, CHR17-17081985, CHRX-41152169, WT1-AS, RPGR, XKR3, CHR9-4386507, CHR7-21260391, MFSD8, SOS1, AFF4, C10orf90, SVBP, LDLRAD2, MARVELD1, GCNT1, CASP4, RGS12, RRP36,
CHR1-153698829, MIR646HG, EYA3, PTPRS, TP53RK, KLHL13, CD177, RPF1, ROPN1L, CHR1-92000656, RFC5, KCTD20, GNL3L, EMSY, SPINDOC, RSBN1, FERMT1, SEC61B, LOC401397, RORA, SNAP91, CHR14-102269668, RPS6KA3, STARD3, GSTM1,
ETNK1, ZNF84, FBXO5, OR5K3, KLHDC4, ATP13A3, UPF1, TANK, SNORA71C, ZDHHC24, BZW2, RBM5, CD59, CHR11-118802186, ITPRID2, EXT2, CHR4-184627184, RNF126P1, ZNF25, NDST1, IKZF2, PDCD6IP, SLC36A1, ZBTB21, ZNF641,
DMWD, LOC399904, GTPBP3, ATXN7L1, PPP1CC, CHR2-138269782, CHR22-40270506, CHR1-54936, NUDT9P1, TFRC, CHR14-71077095, NQO2, FMNL2, CENPF, SNORD117, SNORA13, GTF2E2, RALGAPA1, ELMO2, UGT2B7, ISCA1, IL6ST, MIR142, LIN54, HSP90B2P,
EIF2S1, CHR22-34100907, NRP1, TMX2-CTNND1, LOC441601, TMEM117, AY831680, RBP4, SNORD14C, TMED10P1, AEBP2, CHR2-86047727, CHRY-20508124, HACD1, TAS2R14, CHR5-134131152, ZNF184, ATP2B3, CHR6-151260460, UBXN7, ADORA3, NDUFB11, STAB1, ZNF263, SERPINB8,
CHMP6, CBX1, PSORS1C2, FKBP4, SGK1, CHR12-97373407, SNORD49B, NFKBIZ, PTMA, OR3A3, INO80D, BRAF, UBXN8, USP24, OCRL, CHR3-73160333, CBX4, LOC100128288, CHR2-207124950, UTP15, DCAF16, PALD1, LIG3, CHR2-55241656, SIX3,
TERC, FLJ90680, ARL6IP6, LTN1, CHR10-95806882, CENATAC, NBEAL1, CHR1-171783763, RNF220, ZNF37A, THAP3, EOGT, FRG1, SACS, MT1A, SH3D19, LOC100506667, CRADD, SUMO4, IMMP1L, LIPG, PDP2, LMLN, SIGMAR1, CHR10-36727717,
CHR2-98444013, GLMP, OR4F29, CHR4-165865191, MRPL51, CHR11-3686489, CHR8-97443388, CHR4-3904162, GGN, ENSA, LAMP5, PCBP4, MTARC1, FAM149B1, FBXW11, MARS2, PURB, RGS18, CITED1, MND1, NEO1, CHR13-28806754, OR4K14, MACROH2A2, ZRANB1,
GPR101, CLDN4, SLC35F6, UCK1, LRP6, CYTH3, LOXL3, PHC3, ADAM9, UBN2, TRNT1, CHR12-45274752, CARS2, OR7G2, ELF2, POM121L12, LMNB2, RFWD3, UBLCP1, SLC5A6, SCUBE2, SMU1, MAP3K6, MFF, TMEM177,
CHR11-125147552, DACH2, RPL41, CCT4, WASF1, STK40, CARD19, MCCD1, PRDX6, BBOF1, TSGA10IP, RPS24, MRPL14, CHR9-5109492, SLC6A15, TNPO2, INTS2, NENF, H2AC16, CSDE1, CHR3-20310562, ARHGAP42, TFB1M, LONRF3, CHRM1,
ZNF257, LOC729080, LSG1, CCNY, PLCD4, ZNF782, SLC35F5, KANSL1, FAM89A, CHR5-52970440, UBXN2A, MECP2, SFT2D2, SNORD78, PDP1, PDE9A, CHR9-103343661, BCL9, SERINC5, GNA13, ZNF474, CHR21-47352477, CHMP5, TXNRD3, IRS2,
AGFG2, CHR3-128483872, MS4A2, CHR5-65868351, SDC4, ECPAS, CHR2-187987584, CHR15-100614395, CHR12-122042904, IGFLR1, METAP1, HSP90AA6P, RNY4, CHR14-61441150, SERPINB4, CHR2-124627147, CHR7-39808043, DOC2B, GARRE1, CKS1B, SNUPN, MYBPH, LRR1, CHR2-85329817, GTF2A2,
WRN, CHR3-33144797, CHR9-115014658, RACK1, TAMM41, SNORD104, MEIOC, DISP2, CHR7-135350450, UBR2, TXN2, MORN2, AK125343, LARP7, STK24, KRTAP4-1, CHR18-55422728, C12orf57, MIR4453HG, VHL, SHLD2P3, FTH1, DDX28, TMPPE, ZBTB16,
AK094874, VIPAS39, MEMO1, SHQ1, DOCK8, ZNF29P, ACAD9, TRMT11, ZEB1, SENP8, MRPL48, ADHFE1, GPR141, SKIC8, ALG11, CHST10, FBXO33, LOC100129476, CYP1B1, CHR3-39077141, EIF3CL, CCL4, SNRPG, FOXN3, NR2C2AP,
TTL, CHR17-60761370, CHR7-7946255, FBXO31, MAML2, TMEM185B, DOCK7, TNFSF10, SNORD32A, C3orf38, TRDMT1, FRMPD2B, SPR, FRYL, SNX29P2, SYTL2, LYRM1, SNORD51, CHR7-22813612, CHR9-111389430, CCDC169, NFE2L1, RNF115, ZNF571, COPS9,
RASA2, CALU, CNIH1, ABHD10, PCGF3, CPT1A, MRPS21, CCNA1, API5, TTC27, TMEM87A, ZNF138, SDHAF3, ECM1, KPNA5, MFHAS1, KPNA3, DGKH, BLOC1S5-TXNDC5, CHR3-130633296, IGLON5, ZBTB38, CHRX-5088831, PIGW, EIF5,
CHR6-153741678, IGFBP2, MTMR4, CHRX-75875528, PRRT2, CHR1-35776026, TMED2, NBN, UBE2R2, AY358236, ZNF850, MGMT, SPOUT1, SH3PXD2A, IKZF5, CLU, CHR3-136149025, GFOD2, SNAI2, CHR5-137458800, H4C11, SLC27A2, UFC1, CREBBP, TMEM43,
RAB3A, FAM117B, IFT74, CHR19-39123144, INIP, EAPP, CARF, MYG1, UBIAD1, WDFY1, M6PR, GPR52, RAB10, SIN3A, CHR6-28042107, CHR2-26265650, CHR10-27079575, TRRAP, ANKIB1, ERH, CD151, THUMPD3-AS1, CHR3-140621512, DDX56, PTBP2,
PSTK, TEX30, PUS3, PFDN2, PLK2, NGEF, ST13P4, ELAC1, GABARAPL1, SLC22A8, CHR10-55218035, PLAAT2, WDR59, GMNN, MRPS34, MAGI3, CCDC59, PRR14L, DMXL1, SGTB, GYPC, CTSG, CHP1, CHR13-20311405, IRAK1BP1,
PDE4A, TMEFF1, CHR15-65989274, SNORD82, ZNF326, PYHIN1, PNPLA2, CHR1-224493181, CHR3-36726860, OR4C16, HNRNPA0, ELOVL3, CXCL10, LOC100288358, UBE3B, ATP23, MIR181B1, MRPS23, SERBP1, HSD17B13, MSH3, EXOC1, SORCS1, TTC3, CHRX-130458940,
NDUFAB1, PDZD11, CHR12-19242825, ESD, MTA3, YTHDF3, SLC22A15, DISP1, TWSG1, CHR5-138783706, USP30, GNAO1, FAM91A1, ZNF142, CHR14-55696399, RNF32, UXS1, KIF18B, SLC30A1, RPGRIP1, LBP, RNF2, CHR16-46590103, CHR6-116580278, SMC2,
CHR7-128337610, TPTE2P3, ATF1, NANOS1, CHR7-111593820, NOD2, CHR11-3736068, PTPN4, RPUSD2, CHID1, ANKRD36C, RNU5F-1, ARF1, SNORD5, CA5B, ZFAND4, GPR85, SERPINH1, ZCCHC2, FBXO16, SMIM12, KIAA1958, ZNF268, TAS2R13, UBL4B,
CHR5-75005424, CHR1-224163951, GOLPH3L, ZNF587B, TMEM62, LRMDA, ATAT1, NAMPT, CHR4-6999055, TAS2R19, RSPH9, PCYOX1, DPRX, CHR4-39762918, SLC30A7, CD200, CEP350, SDCCAG8, LOC100133315, CXCR3, LSMEM1, PUS10, HAUS2, YDJC, SNORA29,
CHR3-127794092, SPRYD4, EP300, CHR17-25982420, RASSF3, TIMP4, FHIP2A, WDR7, CHR20-40313730, TNFRSF4, OSBPL1A, SNORA10, AGMAT, HILPDA, CHR11-153102, DHDDS, LRRC47, HSPH1, PYROXD1, CHR6-106897370, CHR3-12552712, ECE2, ANPEP, NET1, CHR12-76351909,
PELO, SYNE3, CHRX-128570624, AF090940, MBNL1, DCAF4, MXRA7, UQCRB, AY143171, KRIT1, DCLRE1B, MED16, CHR1-168232719, NME6, MED13, BCLAF1, KLHDC8B, CHR10-200880, TRMT13, XPO6, RBMY2EP, CHR16-71700098, TXLNG, CHR3-169867740, FOXN2,
KATNA1, CBLL1, CHR10-76738204, CTTN, WDR91, LOC642236, F3, ZNF296, CACNA1C, ATP6V0D1, SGMS1, RAB28, ABHD17B, IKZF4, POLR1B, PIGS, C15orf40, SLC31A1, LMOD3, KLHL15, CHR2-202288329, SUGT1, PGBD1, SNU13, TMEM131,
FICD, DDI2, PYURF, SNORA3A, SLC39A4, CHR9-114174022, MRPL3, POLR3E, ARV1, OR5E1P, LGALS1, CHR10-12966784, SMAD4, DDTL, FAM106C, CHR3-20038433, RHOXF2B, DLST, ANKRD17, RIGI, ZNF24, CRIPTO3, CCDC124, RBM22, CANX,
MBD2, CHR11-72477159, SLC7A2, RRAGC, LRRC34, CHST11, OR6B1, TEX264, KAT7, NDRG2, LANCL1, YARS2, PPP4R3B, NAB1, RWDD4, SUPV3L1, MEST, TMT1B, FAM193A, FARSB, LOC613206, DIO3, CHR10-95270437, UBR5, GPR12,
CHR3-152167171, DUSP7, SLC5A5, TFE3, MCOLN3, VN1R4, HIPK1, ZP3, CELA3B, CHR5-118343401, BID, NQO1, RPL31, FBXO7, PIGM, RPL26L1, POLD3, ZNF607, LINC01587, GXYLT2, SMPD4, TMEM135, IL13RA1, CHR11-4854284, BMS1P1,
CHR21-40716549, CHR10-109221427, ZHX3, BCCIP, CHR21-15289274, SPRED2, DLG1, CHR1-173761025, DEDD2, CHR6-99974079, COQ10B, DIPK1A, YIPF6, POC1B-GALNT4, BRD4, AKR1C2, FNTA, MYB, PTPRN2, CHR8-130880962, CHR3-134499469, CHR20-1509805, KRTCAP2, PXYLP1, ITGB3BP,
TMEM217, TNP1, LOC100130713, RALGDS, TPCN1, ZNF438, GTF3C6, ZNF847P, OTUD4, NIBAN2, FBXO45, PHF12, KRTAP9-3, PEPD, OXSR1, BCL2L11, PCID2, CHR4-139976725, THOC6, CHR14-38189766, FZD3, CHR10-88801098, H2BC7, GAS2L1, PSMD10,
CHR8-68497703, GNAQ, IL12RB2, CHR1-78080625, EXOC8, CHR20-35297073, RFX7, C2orf76, GPHB5, MTRF1, KLF16, SOCS7, CHSY1, CHR7-43234081, ATF2, ORMDL1, DUSP10, LOC100133106, CHR13-107316162, EVI2A, ABHD3, WDPCP, CHR1-36868459, MAN1A2, CENPI,
AK024925, CHR22-32435967, NRIP1, PLGLA, JUP, FYN, SHC3, CHR1-38203726, CHR6-106902802, ZNF574, DLGAP5, OSBPL9, CHR7-143306775, CHR3-39067584, BLOC1S6, ACY1, CHD6, USP32P1, SLC25A12, LRP5L, SNRPA, ABR, RILPL1, CHR2-212642731, CHR2-208552781,
CEP170, GDAP2, LYVE1, TBCCD1, RFC1, CHR17-65267723, H3C10, ZNF615, FBXW7, C11orf71, NEK6, LONP2, MTUS2-AS1, MRE11, BACC1, TAF5, ZNF503-AS2, FLG2, ANAPC7, PARVB, FOXD4L4, CHR7-104630760, CHR1-9497837, CHR16-20834856, MLC1,
TAS2R46, SERF1B, SC5D, GCDH, METTL2B, CNNM2, CRBN, XPO5, TSLIG3A, COA7, FAR2, SORCS3, CHR7-75142450, TRAF4, MNDA, SUSD1, CHR10-23426590, H2BC12, TRIP10, CKS2, RTKN2, HSPA8, SOX12, EXOC6, ZNF749,
CHR11-71305252, SNORD45A, SAXO6, ZBTB39, QDPR, POLR2A, EFNB1, CHR10-102018431, PLXNA1, CHR7-97228572, CD300LD, SUFU, PIH1D2, RAB6A, CHR6-106752161, SUMO1P3, CHR8-95726040, ERVH-4, CHR12-58372056, CHR9-75142255, SH2B2, RAB21, LGALSL, STAR, WDR35,
CHR8-93156663, LUZP6, TMEM33, LRP12, ATXN7L2, SWT1, ERRFI1, CRLS1, BCL7B, RAB9A, CHR6-69375137, CD2AP, CHR1-144534199, CHR11-87317777, LMAN1, LOC729164, RPS5, CHR16-69069945, SYAP1, C5orf34, MAD2L1, IDE, LETM2, KIAA0930, CCDC89,
CHR7-154973921, ATP6V0A1, USP10, OSGEPL1, AREL1, GPR18, PXMP2, ZFP1, IPO7, TDG, BCAT1, USP4, CHR11-96207855, EDDM3B, CHR1-93492560, QKI, KDM5B, CLN5, CHR2-61225973, CHR4-106448554, FAM204A, TRMT2B, CDKN3, CHR8-17605723, CHRX-73462739,
XAB2, DCLRE1C, SRM, CHR18-9249744, DENND1B, EPOR, CHR13-40359648, CHR8-9734274, CHR6-86445786, NUP35, LOC654433, CDC42, TTC36, HDAC9, CHR2-219781009, TEX101, ARF6, ETS1, CA1, VAPA, ELF1, NOP2, OR7E35P, METTL6, AK124166,
ZNF208, LINC00852, CHR8-49220589, OR12D2, ZFHX3, C1QTNF3-AMACR, THOC1, ERAL1, FLJ44715, MTA2, CHR5-99384619, TMEM39A, RABL3, ZNF493, CHR5-118474660, DLGAP3, SUN1, STX11, FGD6, FOXO1, YWHAG, CHR2-183738675, CHRX-141498957, ANXA2P1, NANOGP1,
PCDHA7, TENT5C, TAS2R4, PITHD1, WDR5, FBH1, UTP20, SPRR2F, GNA12, TTBK2, LYPLA1, XPR1, SIX1, ARHGAP19-SLIT1, RABGAP1, ARHGAP17, C6orf136, DCUN1D4, EXOSC2, VTI1A, OR10H5, DCAF6, CHR1-146892027, GOLGA7, ZNF804A,
ACE2, ZBTB2, ARHGAP26, GIN1, TIMM10B, PNPLA4, ZCCHC9, ME1, SCARNA6, KIF24, MICU2, SLC30A5, CHR1-178530154, H3C3, TRMT61B, FEZ2, DEFB129, CHR10-34491002, CMC2, PHF21A, ANGPTL5, CHR2-60611951, ZNF507, RACGAP1P1, CHR9-37160232,
PANK1, BORCS5, AGK, SLC39A10, HYI, AUNIP, CHR6-151641099, CREBL2, NCF4, TBL1X, CHR8-82539184, VPS11, MTCH1, BRD10, CHR6-76575781, PROSER1, CHR18-57678375, TRAK2, CHR17-4096158, SLC25A6, SHMT2, CHR5-33278059, FOSL2, CHR10-119964685, ANKRD52,
LRRC37A3, FOXRED2, CHR19-35603030, DOLPP1, ZEB2, CHR4-40079602, GNG13, ABHD14A, ZCCHC8, CHR7-57254120, CHR11-46801333, ABCF1, AMOTL2, CARM1, ZNF480, VKORC1L1, YY2, MARCHF7, PHF20, AKTIP, CHR16-50132267, MCM8, TMTC2, LOC645752, ELFN1,
PCIF1, ZBED8L, CST6, SIGLEC5, NUDT4, STIMATE, UBE2T, TIMM23, CD320, AKR1A1, ZYG11A, PRKACB, UBQLN2, AFAP1, IFNGR2, RPRD2, ZMIZ2, ZNF81, DGAT2L6, ERLEC1, FAM32A, GOLGA6C, AP3S2, CEP97, MAP3K7,
FAM95C, TIE1, CBY1, GAN, LPAR4, DYNLT3, NEDD4, CHR11-93452879, TOR1AIP1, SLC35B2, RPS26, CCDC146, MAP4K3, USP16, CDC16, CHR1-144311376, SELENOS, TENM1, FAM174A, ZDHHC13, CHR1-238114911, FLJ44790, OR9G1, SLC25A28, CHR19-7951980,
APP, UNCX, CHR7-129594632, CHR7-76153021, MT1H, SNX6, CHR17-22025224, PCF11, CHR6-129019870, CDIN1, MYOT, TSHZ1, NDUFA9, CHRX-144138959, ZNF408, MAP4K5, ZMYM5, YJU2, KBTBD2, DNTTIP1, CALCRL, CDKL1, CHR7-156947525, HUS1B, C12orf60,
CHR7-151162023, KLRC4-KLRK1, CHR11-127277986, THAP6, NF2, CHR11-58982172, YOD1, KIZ, SEPHS1, MLLT11, KCNAB1, CHR14-89306605, DHX57, PLEKHA3, TNFSF14, CLPTM1, SPATA2, LOC100631377, CHRX-9842741, ATAD2B, CCDC138, ITGB1BP2, KATNAL2, PSMD3, IL17C,
MRPL17, TAF3, MAPK6, CHR9-134600854, BICD2, HOMER1, CHR1-10007698, CHR10-95063031, CHR2-37094642, IAPP, AK127374, CHR11-125369420, POGK, DST, THOC5, CHR11-74278117, BTBD1, CHR6-26272768, CHR1-161669396, AGAP5, COLGALT1, GIPC3, C12orf75, LOC728613, CHR11-39282763,
PRR3, RAB3C, RAB24, CHR1-205700480, RB1, PKP4, COX16, CHR1-157887, PRRC2C, HSP90AA4P, CHR6-146960959, TGFBRAP1, ANKRD13C-DT, CHR1-54236826, SKA1, IQSEC1, PLA2G4A, POLR1F, NSDHL, GRSF1, PLPBP, ASCC2, BAAT, KLHDC10, CHR2-64806110,
CD69, MTRF1L, MED22, EIF2A, BOLA3, CHR2-44382013, BAMBI, CALR, TMEM41A, SRRM2, ZDHHC12, TTC17, CHR4-39711800, SFT2D1, CHR19-21296041, PTPN3, ST13P5, PRPS1, PTGDS, TMPRSS11A, NEMF, CHR7-56123195, SLMAP, HNRNPU, NSMAF,
MAGOHB, CHR20-42973571, KRTAP10-2, CUL1, LSM1, ANXA2P3, UTS2, ZNF644, CHR7-57254051, ZFX, ILKAP, KDM4D, EIF2B2, NUTF2, CHR2-48445040, AF090939, CHR1-38350793, EPCIP, STAM, DHX29, KRT18, SLC25A40, GLUD2, TTC39C, USP36,
STS, KPNA2, MRPL21, TRMO, UQCR10, IFT22, FAF2, APBB2, GNPNAT1, CDON, MIR3120, ZNF614, PIGK, WARS2, DUSP14, ANLN, TPR, GINM1, MBIP, SLC60A2, PSMC4, SLFN11, PLAAT3, SNAP23, CHR1-199983923,
RIMBP3, NIFK, TAS2R45, CSNK1G1, C8orf76, MAP7D3, GTF3C4, EXOSC4, RBM7, FANCB, CD180, PIAS2, BMP2K, DLAT, LDB1, MIR639, GNE, LOC100287934, NR2C1, GRAMD1B, CHR1-70996625, CHR1-150581099, LOC100506060, EEFSEC, NSUN4,
TRMT6, ICE1, TXNDC16, CHR8-32871596, ABCF2, CHR4-153849362, LINC00328, CHR20-33969610, EFTUD2, POLR3G, CHR4-141288014, METTL1, CHCHD3, TFPT, RAP2B, ECD, DPH2, OAZ1, KHDC4, CTNNAL1, LUC7L, DIAPH3, TPST1, CHR1-40410670, CHR3-37009807,
UMPS, CHR11-125444712, KDELR3, PROK2, NLK, CHR13-49669626, CCP110, RWDD2B, ZW10, WDR36, LOC100129113, ATXN1, IPO8, PTPN2, NPIPB5, GNG5, CHR12-107665171, MSX1, DPP3, CHR11-64915249, ELAVL1, SVOP, CHR11-24477554, EIF4A2, MZT2A,
ZDHHC3, TPD52L2, RTL8C, AAK1, PTCH1, ATP5F1EP2, CHR12-3321117, TTF2, CHR5-36485563, SCARB2, POLR1E, GPATCH8, CHR6-16232561, CWF19L2, ANKLE2, CHR14-90088584, LRTM1, NAA11, FDFT1, CHRX-25664444, EIF2B1, CHR2-11701480, EDC3, OLA1, CHR1-93493054,
CHR1-100444595, CNR2, CHR5-82999362, NUP210P1, STAG2, CHR8-82434352, TOP3B, LYPLAL1, HDHD2, NUDT13, ABI3BP, ADAP1, PSAT1, PABPN1, SLC2A6, CHR16-18881591, CHR17-2559075, CHR14-106167180, ABRAXAS2, CTAGE10P, AFG2B, SV2B, ZNF101, CHR2-64574873, TPI1P2,
EMC8, NR3C2, GOT1, TTC8, OR5L1, EFCAB10, EARS2, PIK3C2B, KIF3A, SYNJ2BP, THOC2, B4GALT2, MPPE1, PNPLA1, CCR2, MT1X, CHR2-24228483, TMEM126B, RC3H2, ATP6V0A2, MTX1, GATAD2B, MTHFD2L, RSBN1L, ABI2,
PPP2R3C, CILP, TRAPPC13, MCM3, LINC02903, CCNB2, TAPT1, UBA52, DDAH2, MRPL37, CLN8, DIMT1, ZNF195, LINS1, MIRLET7G, DNAJB6, SEMA7A, COMMD10, PRKAR2B, PAPOLG, CHR2-9672474, ERV3-1, FUT8, UBR3, CHR12-60206357,
TST, PON2, OXNAD1, ZNF248, SNORA14B, H2AC15, TFIP11, LSM6, SMNDC1, MINPP1, VTRNA1-1, CCDC150, WEE1, SNORD116-10, GRAP, HELB, CSPG4P5, RPS2, CHR17-29582889, CIZ1, PINX1, SMAD9, CTSL, CHD9, SLC35B1,
PRG2, ZFAT, OR5AP2, ZWILCH, TOR1AIP2, TRIM39-RPP21, SFPQ, TRMT5, CHR4-130824737, HSPB1, SGO1, NAIP, KCNMB3, NUDT16L1, B3GAT2, LOC284581, SRSF10, PLEKHF2, NSL1, KCTD1, CHR8-9724520, PRKAB1, LRRC37A4P, CHR8-12901965, CHR12-10237107,
ADGRG2, OSBPL11, RIF1, CHR14-107042628, REEP3, TAF2, WDR27, KARS1, RBBP6, MICAL3, HPF1, CHR1-62763928, ADM, CHR14-77870337, URB2, CHR8-100540153, CHR3-38056158, ZNF582, LEAP2, AK127459, MAFIP, CHR18-9618070, CHR9-100794616, ZSWIM4, PITPNA,
ZNF8, TTK, HES1, CHR7-91831648, DAP, SAP30L, BRI3BP, RB1CC1, RNASEH2B, CHR6-109626796, CHR5-96511817, ZNF93, DMAC2, TAS2R42, RNF216P1, CTNND2, KLF9, PIGL, MTM1, CHRM5, PDSS1, CNOT12, OCLN, DLL1, CCNJ,
CHR5-108388158, MCPH1, SNORD42A, LOC100508226, MIR15B, CHR5-112829659, CHR10-38332902, UNC5C, OSER1, SNORD13P2, CHRY-5206981, ITCH, UNC50, SNORA74A, MB21D2, TMEM50A, CHR16-28009722, LINC00174, SNHG28, SF3A3, VPS16, CHR13-100188650, SEC62, NCALD, CHR14-74526428
